Gene set: TOP3A
Species: Homo sapiens
Database: Harmonizome dataset CM4AI KOLF21J CRISPRi Gene Perturbation Atlas
Description: topoisomerase (DNA) III alpha. This gene encodes a DNA topoisomerase, an enzyme that controls and alters the topologic states of DNA during transcription. This enzyme catalyzes the transient breaking and rejoining of a single strand of DNA which allows the strands to pass through one another, thus reducing the number of supercoils and altering the topology of DNA. This enzyme forms a complex with BLM which functions in the regulation of recombination in somatic cells. [provided by RefSeq, Jul 2008] (NCBI Entrez Gene Database, 7156)
Set type: gene perturbation
Association: gene-gene perturbation associations by differential expression of gene A following perturbation of gene B
Measurement: gene expression by RNA-seq

Increased expression (240):
C9 HTR3E PRDM12 CAPS MYEOV TSHZ1 RSPH1 CHRNB4 ITIH4 BHMT2 CRYGA MSGN1 IL1R1 CRX ATP8B4 MAGED4 C8orf74 CFAP52 GNG13 LRRC66 IL18R1 ZNF804A KIAA1755 SHISA3 TRAF3IP3
GREM1 DNAJB7 ADRA1A MUC22 TMPRSS13 LY6G5B STOML3 IL17B FMOD ASB5 TFF2 CD22 PITX1 IRX1 CACNG3 NLRP6 MUSTN1 CIB4 TNFRSF9 LBHD1 OR52A5 TLE6 NXPH4 PCDHB11 DCAF4L1
CELA3B PNMA5 UPB1 WDR87 PRB3 FGF21 ACOT1 FRMD7 FPR3 SRL CFHR3 OR5P3 NKX2-4 LRRD1 RASA4B SLC25A45 SLC25A41 ESR1 SSTR5 CFAP45 TAL1 SPINT3 CCR9 TRIM73 UNC45B
OPRL1 IL5 ASB12 SH2D6 TMIE TSGA10IP UCP1 ANXA13 MBD3L1 CCDC92 LRG1 POSTN MPIG6B UTS2B C20orf202 H4C12 ARL13A RBM24 PTHLH SIGLEC11 SPHKAP SAMD9 CFAP47 SMIM31 PCDHGA2
IFNL4 H1-8 IFITM5 TMEM225B GLYATL1B PRDM9 IGF2 NT5C1B INSM1 TM4SF19 SPATA31G1 LOC107986837 WNT2 ZNF831 GOLGA8R GCNT3 MZB1 KCNA3 SERPINB2 SERPINB5 TAGAP SLC38A8 LOC124903372 IGSF10 WASL-DT
PHGR1 EXOC1L ABLIM3 ITGA8 GABRR2 LAMP3 GOLGA6L7 SCGB1A1 ZMYND12 CYBB PKLR DUSP26 PCDHGB5 A3GALT2 FKBP6 ALOX15B STMND1 SPATA31C2 SPRR2B GH2 POTEI CARNS1 AMER2 DUSP8 ACER1
FNDC9 VSIR CLIC2 CPSF4L GLOD5 DYNLT4 DIPK1C SLC7A9 KAZALD1 ADAM7 LAIR1 FAM177B JAML CRYBB3 CNTF EFCAB3 PLPP4 CCDC187 RESP18 ARR3 DPRX HSD3B7 CCDC175 KCNJ13 AADACL3
NPM2 TMEM100 MTMR11 GRID2 DPP7 RPS20 CLTC ZNF613 LYPLAL1 RCBTB1 ACAT2 RPL37 TNRC6A PTGES3L GKAP1 SLC35C1 DUSP13B RPL14 GALNT14 LRCH1 GPR12 ADAM12 NRK LGI4 ITGA10
PLD5 FAM53A ZNF568 OCIAD2 ELK1 MYO10 PEA15 PALD1 KIAA1217 GNA14 SIRT7 CDH7 TIAM1 KIAA0586 NECTIN2 ANAPC5 CHORDC1 PCNT TUBA1C ESYT2 SPIN1 CEP85 PVALEF SGMS2 INSL3
ARSA CD177 CCN2 WIPI1 RAD51C MAML3 CLHC1 TMEM120A JAKMIP2 COPS3 SLC25A6 ADGRB2 C18orf54 TMEM52 ASIC2

Decreased expression (117):
MICALL2, ANGPT4, PSTPIP1, GRIK3, FETUB, NHLRC4, ATP2B2, WBP2NL, PTGDR, PDCD1, PNPLA1, TMEM114, OVGP1, LOC105378220, THRSP, TMEM79, CDNF, LCN15, MEIKIN, TM4SF1, ABI3BP, MBLAC1, SBK2, SRSF7, REM2,
CCDC159, MLANA, FAM240C, MYLK4, ACP3, TF, ADAM8, ENTPD3, HLA-G, S100A11, LY96, NXNL2, DDX60, LRRC36, PROC, LIME1, SELENOS, DENND1C, HCCS, MAST2, OTUB2, NUDT13, GTF2A2, PKD1L3, DPPA2,
PTGES3, E2F8, MYNN, RGS2, OSBPL10, CP, ARID5A, C19orf53, SMIM7, ARHGEF15, CDH12, DPH6, ARHGAP9, SNRPF, RAD54L, CHRM5, ABHD17C, DDIAS, DNAAF3, SUN2, PAN3, PLEKHA3, ATP6V0E2, MED11, SMPDL3A,
RPP14, BMP1, HTATIP2, HLA-DRB1, RNPS1, CD9, CENPU, CEP63, GTF2F1, CANT1, SOHLH2, STX5, GPHA2, EIF2S2, SLC30A9, POT1, NRP1, WDHD1, RNF170, HIC2, ZNF483, DERL2, ERCC6, RAB43, TMEM256,
DNAJB2, CDK3, HSF2BP, ICE1, RFX8, CYB561D1, DCUN1D5, ITGB1BP1, FKBP5, C14orf93, CHD7, EIF2AK4, SPTLC1, EIF4B, HNRNPM, SLC25A20, CFAP97
